BRD-K03715233
Homo sapiens, Harmonizome dataset LINCS L1000 CMAP Chemical Perturbation Consensus Signatures

Set type: small molecule perturbation
Association: gene-small molecule associations by differential expression of gene following small molecule perturbation
Measurement: gene expression by L1000 assay

Increased expression (163):
UBE2E1, GRK4, TSEN2, ANKRD1, TNIK, SHC3, OXTR, DIO2, NBEA, HIF1A, SH3BGRL, NCF2, TRPC1, RBM47, ACP6, NOX4, SLC4A7, LINC01565, ZNF117, RPL23AP32, FLVCR2, CLEC16A, ZNF334, IER3, ADSS2,
SMS, MORC4, EPCIP, SLC4A4, RGS17, ARF6, AGO2, GOLPH3, CPLANE1, CSNK1D, MIR9-1HG, ABCC1, GCNT3, FRAS1, CASD1, OGG1, BMAL2, ABCC3, PRKD3, SINHCAF, CEP68, ADORA3, ZNF512B, MAK, ARHGAP12,
REPS1, CSGALNACT1, NPY, NRCAM, SLC37A1, FZD3, KCNJ16, SYNJ2, TP53, RB1, TNFRSF11A, GFAP, PFAS, KYNU, DNM1L, MPV17, SAMD4A, CCL1, CRCP, MLLT10, SGCE, PUM2, SULT1C2, LY6G5C, LINC01963,
FOXC1, UBE2K, FCGBP, TMEM135, HKDC1, ZMYND11, IRF5, KCNIP1, AGPAT5, NEIL1, MAP4K3, SLC38A6, MYH10, SUMO3, TRADD, ZNF93, AQP4, PDE4B, ARAP3, ABCB7, FZD6, ADGRL3, CSPG5, CPVL, CTTN,
TCP10L, FEV, AGFG1, ATRX, TREM2, DARS1, ADCY6, BDNF, PSMG1, RPS6KA3, SGSM2, INAVA, TLK1, SLC13A2, C1orf56, PDK4, IRAK1, PCNX2, ZFP2, AKR1B10, PUDP, SAV1, HMGA2, FHIT, RMND1,
MLH3, CRIM1, TM4SF1, ZNF85, GPRC5A, PGK1, SMAD3, PNMA2, ALDH3A1, RPS25, NUDT13, SHLD2, SLC16A10, HDHD3, ACOX3, ANXA1, DEAF1, SETD4, PLA2G6, MREG, CLDN18, PMS2P5, MCM3AP-AS1, MCCC2, BCAT1,
EFEMP1, KRT33B, SLCO1C1, FOXD1, NOP14, BMP4, TRIM16, GPRC5B, IFNGR2, MYC, VANGL1, PRKCA, NOVA1

Decreased expression (207):
RBM6, MEST, SERPING1, C2, NRG1, TERF2IP, SERPIND1, SLC22A1, KLKB1, OLFML1, EMILIN1, RASIP1, F10, CD248, COL6A2, EXT2, OTC, CTSF, CPN2, LMAN2, ITM2C, FXYD1, TMEM176A, ZFP36L2, CCS,
TMEM176B, COL15A1, COL1A2, UBE2S, MAT1A, EML2, FXR2, COL3A1, NID1, SLC35B1, GYS2, MAST1, BAAT, POLR3B, TENT5C, F13B, NDUFS3, AGXT, C11orf24, ADGRA2, EIF1, ITIH1, P3H1, C8B, FETUB,
RIOK2, KIFC1, IGFBP2, SLCO1B1, ZNF24, OSBP, ADH1A, LAX1, C6, H1-2, MRPL16, HAO1, ZNF165, VCPIP1, TMEM39A, CDK11A, CEP104, MTO1, SEC62, FUT1, ATP5IF1, TMEM41B, RGS3, PIM2, CRELD1,
CYP2C9, DHX16, SERPINA6, NSD3, GNL2, THAP9-AS1, CEACAM1, ARHGAP19, ACO2, ECHDC2, HEPH, MAP9, CLEC11A, UBE2C, TTC17, PCOLCE, CDKN2D, MANF, GRHPR, PDIA3, KLHDC10, OSR2, PSMD3, ERBB3, ABHD10,
BMS1, SDS, PPIG, VPS39, MYH3, TXLNA, CDC6, ENTPD7, MASP2, PON1, NTRK1, SCGB2A1, RYBP, HSP90AB1, CALCB, GYPE, SLC38A4, ANAPC5, AIP, A1CF, GZMB, IK, DYSF, SDF2L1, UGT2B15,
HTR2C, CEACAM21, BCL2L10, IFT20, CTR9, GFOD1, MFAP1, PARK7, LPA, ORM1, F11, MARK3, COL6A1, TXNL4B, ARHGAP25, SMTN, SIGLEC6, GOT1, CYP3A4, AOAH, HTATSF1, PIK3R4, MPHOSPH10, ALAS1, ATG3,
DLX2, CDH1, TES, RDH16, PRKAB1, PCYT1A, F9, MEOX1, RRBP1, SNAI2, HLA-G, EGFL6, PLSCR1, H2BC9, SAGE1, PRDM4, ERCC5, CLEC1B, RBM5, ATP5F1B, G6PC1, GTF2A1, STIM1, NDC80, CPB2,
ANGPTL3, SLC26A6, TOB2, RIPOR2, ATG13, CD19, AKR7A3, ST18, ISL1, COL1A1, BPGM, SMPD1, COL6A3, CKAP5, GLS2, ITIH3, RAB3A, RNF34, CTAG2, CD79A, LMNB1, CYP4A11, GOLGA3, GALNS, MICU1,
FTCD, COL16A1, CYP2C8, PHF24, C8A, LIMS2, APCS
